Organism: Homo sapiens
Source: Harmonizome dataset CM4AI KOLF21J CRISPRi Gene Perturbation Atlas
Set type: gene perturbation
Association: gene-gene perturbation associations by differential expression of gene A following perturbation of gene B
Measurement: gene expression by RNA-seq

Increased expression (257):
CD300LG PRODH2 PKP1 TM4SF5 C8orf48 CCL5 LRRC55 PAX9 PTH2 NPSR1 LILRB5 TMEM176A RAI2 AP5S1 ELAVL4 CD300E PLCXD3 P2RY6 KLHL35 NTRK3 PLEKHG7 NPAP1 FGD2 FAM167A SLC30A2
FBLN7 GNRH2 CHD9 CPLX4 CPLX1 OVCH1 SPX CRYAA CHRNB2 PNLDC1 KRTAP5-5 SHE SOWAHB SYCE3 SLC9C2 FHL5 ADAMTSL5 TPSD1 GMFG TMEM71 RGPD4 ZNF324B UMODL1 KCNE2 RBP5
LOC124906892 AANAT PNLIPRP2 PNLIPRP3 PLN HEY1 FMOD ABCC11 OR51M1 GCSAM SPATC1 SAPCD1 ELFN2 NECTIN4 EXOC1L WASL-DT C8orf90 CIMAP1D H2AC1 CFAP97D1 CBLIF CCN5 PLPP1 LORICRIN CD70
FAM228A NHLRC4 IL5 OR2AT4 CD79A MEOX1 CKM FAM78A HPR ZSWIM2 CLDN2 MYH15 SLAMF7 PRRT4 HTR3B CLEC6A WDR93 TIMD4 UTS2 MS4A13 EXOC3L1 CCDC121 FAM186A OR2L5 VIT
KRTAP13-4 TBC1D21 CSTA SPIRE1 KCNS1 ADORA3 ANKRD65 CYP1A2 GOLGA6A CD52 MAMLD1 RSPH10B CLDN34 TTLL10 RUFY4 ZMYND10 CPO PHOSPHO1 PSKH2 NEK9 APOH CCDC159 IGFBP7 TCEA3 C2CD4D
MUC16 SOSTDC1 TCAP NYX EFCC1 LY6G6D C1orf105 GPR150 SERPINB5 MEIS1 LRRC24 PRTN3 NT5C1B SLC22A24 PLA1A BDKRB2 SVOP OCM LSMEM1 RBM24 NTN5 PRH2 LYZ CYP46A1 TBC1D28
TNS2 TRIM7 KCTD4 FUT3 ADRA1B TMPRSS13 PIK3R6 CD8A CD84 LAMP3 RERGL GCSAML CYP4Z1 HHIPL2 GPD1 CACNG3 CD101 ALOX15B LANCL3 RGR FLNC ABCA10 PLGLB1 OR52I2 CLPSL1
SPATA6L RDX GPT2 PRRT3 POLD1 HTR1A LINGO3 PLPP6 FRMD8 SMAD4 SCYL2 GINS1 COL7A1 PILRB ENSA FARP2 NR1D1 DNAI1 LOC122526780 FMO1 DNAI7 POMK SLC22A14 C6orf62 H2BC13
SDS UBE3A SPART CTXN1 DCLK1 RBM27 LMAN2 RASGRP2 SLC22A3 CHRNE ZNF207 CEP89 FHIT PECR MCM9 TAF13 IGF2BP3 CR1 RILPL2 CYP19A1 ATP6V1C1 HEBP1 TFG ZNF433 MAP3K20
DNAJA3 CTPS2 FAHD1 ZMAT1 HSP90B1 METTL16 TMEM184B FSD1 SUMF1 OOEP RPL41 EMC10 DYNC1I1 FZD6 SOX4 USP11 PGM1 PRKAA1 AURKB PARD3B F11R MARCHF6 GON4L NTN1 XPO1
TGFBI ASCC1 CRY1 SPRY2 GPS2 PGPEP1 EPCAM

Decreased expression (130):
- APEH (acylaminoacyl-peptide hydrolase)
- TLL2 (tolloid like 2)
- NGF (nerve growth factor)
- MAP3K6 (mitogen-activated protein kinase kinase kinase 6)
- PRAM1 (PML-RARA regulated adaptor molecule 1)
- H2BC10 (H2B clustered histone 10)
- NGDN (neuroguidin)
- DBNL (drebrin like)
- LPAR1 (lysophosphatidic acid receptor 1)
- CDK17 (cyclin dependent kinase 17)
- ZFP2 (ZFP2 zinc finger protein)
- TMEM74 (transmembrane protein 74)
- COL12A1 (collagen type XII alpha 1 chain)
- C6orf141 (chromosome 6 open reading frame 141)
- MIMS2 (mitochondrial inner membrane structural 2)
- PYROXD2 (pyridine nucleotide-disulphide oxidoreductase domain 2)
- FANK1 (fibronectin type III and ankyrin repeat domains 1)
- LPCAT4 (lysophosphatidylcholine acyltransferase 4)
- PADI3 (peptidyl arginine deiminase 3)
- RASA4 (RAS p21 protein activator 4)
- METTL24 (methyltransferase like 24)
- OR2A42 (olfactory receptor family 2 subfamily A member 42)
- RHBDF2 (rhomboid 5 homolog 2)
- TNFRSF11B (TNF receptor superfamily member 11b)
- SCN2A (sodium voltage-gated channel alpha subunit 2)
- IMPDH2 (inosine monophosphate dehydrogenase 2)
- PPP1R3D (protein phosphatase 1 regulatory subunit 3D)
- CIROZ (ciliated left-right organizer protein containing ZP-N domains)
- ZNF396 (zinc finger protein 396)
- CHRNB4 (cholinergic receptor nicotinic beta 4 subunit)
- ABI3BP (ABI family member 3 binding protein)
- OR6A2 (olfactory receptor family 6 subfamily A member 2)
- NELL1 (neural EGFL like 1)
- SPMIP4 (sperm microtubule inner protein 4)
- MPZL2 (myelin protein zero like 2)
- VENTX (VENT homeobox)
- SPINT4 (serine peptidase inhibitor, Kunitz type 4)
- UNC93A (unc-93 homolog A)
- RP1L1 (RP1 like 1)
- WDR72 (WD repeat domain 72)
- SP140 (SP140 nuclear body protein)
- GPR18 (G protein-coupled receptor 18)
- GET4 (guided entry of tail-anchored proteins factor 4)
- MMD2 (monocyte to macrophage differentiation associated 2)
- TF (transferrin)
- KCNF1 (potassium voltage-gated channel modifier subfamily F member 1)
- SCN7A (sodium voltage-gated channel alpha subunit 7)
- TMEM17 (transmembrane protein 17)
- ARHGAP15 (Rho GTPase activating protein 15)
- PIK3IP1 (phosphoinositide-3-kinase interacting protein 1)
- KCNG2 (potassium voltage-gated channel modifier subfamily G member 2)
- PLD6 (phospholipase D family member 6)
- MRPS26 (mitochondrial ribosomal protein S26)
- DDX60L (DExD/H-box 60 like)
- PRPH2 (peripherin 2)
- UPK3A (uroplakin 3A)
- SLC22A1 (solute carrier family 22 member 1)
- BOLL (boule RNA binding protein)
- CELA2B (chymotrypsin like elastase 2B)
- VPS41 (VPS41 subunit of HOPS complex)
- CORO1A (coronin 1A)
- KDELR2 (KDEL endoplasmic reticulum protein retention receptor 2)
- THNSL2 (threonine synthase like 2)
- RBM47 (RNA binding motif protein 47)
- AMFR (autocrine motility factor receptor)
- ARRDC3 (arrestin domain containing 3)
- ADAM9 (ADAM metallopeptidase domain 9)
- CCNB1 (cyclin B1)
- EIF1AX (eukaryotic translation initiation factor 1A X-linked)
- ADAR (adenosine deaminase RNA specific)
- TRMT6 (tRNA methyltransferase 6 non-catalytic subunit)
- POLR2J3 (RNA polymerase II subunit J3)
- LETM2 (leucine zipper and EF-hand containing transmembrane protein 2)
- RGN (regucalcin)
- EXO5 (exonuclease 5)
- PPAN (peter pan homolog)
- HMGB3 (high mobility group box 3)
- NINJ1 (ninjurin 1)
- SPDYE18 (speedy/RINGO cell cycle regulator family member E18)
- NGRN (neugrin, neurite outgrowth associated)
- TYMS (thymidylate synthetase)
- TMEM54 (transmembrane protein 54)
- BLCAP (BLCAP apoptosis inducing factor)
- CCDC120 (coiled-coil domain containing 120)
- VMA22 (vacuolar ATPase assembly factor VMA22)
- ME2 (malic enzyme 2)
- MRPL11 (mitochondrial ribosomal protein L11)
- CMAS (cytidine monophosphate N-acetylneuraminic acid synthetase)
- TECTA (tectorin alpha)
- SEMA4F (ssemaphorin 4F)
- MYZAP (myocardial zonula adherens protein)
- MIB1 (MIB E3 ubiquitin protein ligase 1)
- ZNF470 (zinc finger protein 470)
- DUSP11 (dual specificity phosphatase 11)
- IBA57 (iron-sulfur cluster assembly factor IBA57)
- NSRP1 (nuclear speckle splicing regulatory protein 1)
- COMMD7 (COMM domain containing 7)
- MACIR (macrophage immunometabolism regulator)
- DEDD (death effector domain containing)
- SNRPB2 (small nuclear ribonucleoprotein polypeptide B2)
- HNRNPA3 (heterogeneous nuclear ribonucleoprotein A3)
- SOBP (sine oculis binding protein homolog)
- NPM1 (nucleophosmin 1)
- LRRC8C (leucine rich repeat containing 8 VRAC subunit C)
- ANKS1B (ankyrin repeat and sterile alpha motif domain containing 1B)
- USE1 (unconventional SNARE in the ER 1)
- PNPT1 (polyribonucleotide nucleotidyltransferase 1)
- ATP6V1B2 (ATPase H+ transporting V1 subunit B2)
- NSMCE1 (NSE1 component of SMC5/6 complex)
- NTAQ1 (N-terminal glutamine amidase 1)
- UNG (uracil DNA glycosylase)
- RAPGEF1 (Rap guanine nucleotide exchange factor 1)
- ASB2 (ankyrin repeat and SOCS box containing 2)
- PITRM1 (pitrilysin metallopeptidase 1)
- DNAAF9 (dynein axonemal assembly factor 9)
- DGKG (diacylglycerol kinase gamma)
- UQCRB (ubiquinol-cytochrome c reductase binding protein)
- IDH3G (isocitrate dehydrogenase (NAD(+)) 3 non-catalytic subunit gamma)
- APBB1 (amyloid beta precursor protein binding family B member 1)
- RETSAT (retinol saturase)
- CWF19L2 (CWF19 like cell cycle control factor 2)
- PPM1J (protein phosphatase, Mg2+/Mn2+ dependent 1J)
- DCHS2 (dachsous cadherin-related 2)
- WASHC4 (WASH complex subunit 4)
- NALF1 (NALCN channel auxiliary factor 1)
- SMIM12 (small integral membrane protein 12)
- EIF4A1 (eukaryotic translation initiation factor 4A1)
- CCDC126 (coiled-coil domain containing 126)
- SEC11C (SEC11 homolog C, signal peptidase complex subunit)
- BRMS1L (BRMS1 like transcriptional repressor)

Gene list: DLX4
distal-less homeobox 4. Many vertebrate homeo box-containing genes have been identified on the basis of their sequence similarity with Drosophila developmental genes. Members of the Dlx gene family contain a homeobox that is related to that of Distal-less (Dll), a gene expressed in the head and limbs of the developing fruit fly. The Distal-less (Dlx) family of genes comprises at least 6 different members, DLX1-DLX6. The DLX proteins are postulated to play a role in forebrain and craniofacial development. Three transcript variants have been described for this gene, however, the full length nature of one variant has not been described. Studies of the two splice variants revealed that one encoded isoform functions as a repressor of the beta-globin gene while the other isoform lacks that function. [provided by RefSeq, Jul 2008] (NCBI Entrez Gene Database, 1748)
